# Roxithromycin-312 mg/kg in CMC-Rat-Liver-5d

Organism: Rattus norvegicus
Source: Enrichr library DrugMatrix
Set type: genes differentially expressed in rat or human cells and tissues after a compound
Resource: https://ntp.niehs.nih.gov/drugmatrix/

Up-regulated or higher (284):
Abca8a, Abcb11, Abcc6, Acox2, Acsl4, Acsm2, Adh4, Auh, Aif1, Ak3, Akr1a1, Akr1c14, Akr1d1, Akr7a3, Alcam, Amacr, Ammecr1l, Apcs, Apoa1, Apoa5, Apoe, Arf4, Arf5, Asgr2, Atp5f1c,
Atp5mc1, Atp5mc2, Avpr1a, Azgp1, Baat, Bcas2, Bet1, Bri3, Bsg, C18h18orf32, C1h11orf58, C1qa, C1qb, C1s, C2, C3, C4bpa, C4bpb, Ca5a, Calm2, Ccl6, Cd302, Cd74, Cdh1, Cdo1,
CES5, Cfi, Churc1, Cldn3, Clec4a3, Clic2, Clta, Cmbl, Cnn3, Comt, Copa, Copb2, Cp, Cstb, Ctla2a, Cxcl12, Cxcl9, Cyb5a, Cyp1a2, Cyp2a2, Cyp2c6, Cyp2e1, Cyp3a18, Cyp3a23-3a1, Cyp3a9,
Cyp4f6, Cyp7a1, Ddc, Dek, Diaph1, Dnaja2, Uox, Dpyd, Dus1l, Ece1, Eci3, Eif2s1, Eif4a1, Emc3, Enpp2, Ephx1, Ephx2, Erlin1, F5, Fads1, Fbxo9, Fgb, Fkbp1a, Fmc1, Fmo5,
Furin, Gamt, Gch1, Gdi2, Glyatl2, Gne, Gnpnat1, Gpnmb, Grhpr, Grn, Gsta2, Gstm1, Gsta3, Haao, Hacl1, Hmga2, Hmgn1, Hnrnpk, Hpn, Hprt1, Hsd17b2, Iah1, Id3, Idi1, Ifngr1, Itih4,
Jade1, Kat2b, Kdelr1, Kdelr2, Khk, Klf9, Klkb1, Kmo, Kmt2b, Lamp2, Lamtor2, Lgals8, LOC120101643, Lrp1, Lrpap1, Lsr, Ltap1, Maob, Marchf6, Mat1a, Mat2b, Mcee, Mdh2, Mgat4b, Mgst1,
Mrfap1, Mrpl9, Mrps35, Msmo1, Mst1, Mtarc2, Mvk, Myh9, Ndufb8, Nedd4, Ninj1, Nipsnap1, Nipsnap3a, Nit1, Nit2, Nme2, Npc2, Nqo1, Nr0b2, Orm1, Pabir1, Pbld1, Pdcd6ip, Pecr, Perp,
Pfdn5, Pgrmc1, Pitpnb, Plg, Plpp3, Pon1, Ppif, Ppm1a, Ppp1cc, Prdx1, Prkd3, Proc, Psmb10, Psmb3, Psmb4, Psmc2, Psme1, Psme2, Pxmp2, Qsox1, Rab11a, Ranbp9, Rbp1, Rcl1, Rdh5,
Reep6, RGD1309362, RGD1564906, RGD1565157, Rhoa, Rnd2, Rnf128, Rnf139, Rnls, Rpl10, Rpl39, Rps10, Rps15, Rps17, Rps3a, Rpsa, RT1-Da, RT1-DMb, S100a16, Sc5d, Sds, Sec11a, Selenof, Selenow, Septin2,
Septin9, Serpina10, Serpina3c, Serpina3m, Serpind1, Serping1, Slc10a1, Slc22a1, Slc22a18, Slc25a30, Slc2a2, Slc37a4, Slc38a3, Slc40a1, Slco1a1, Slco2b1, Smad5, Snrnp27, Snw1, Srd5a1, Srsf11, Srsf5, Ssr2, Stap2, Stau1,
Stmp1, Stt3b, SULT1C1, Sult1e1, Sult2a1, Swi5, Tacr1, Tbce, Tceal9, Tmed2, Tmem176a, Tmem205, Tmem223, Tnf, Tpcn1, Tpt1, Trappc6a, Tspan12, Tst, Ttn, Txndc12, Tyrobp, UGT1A6, Ugt2b15, Upb1,
Uqcrc2, Use1, Uso1, Vegfa, Vps51, Wbp2, Yipf5, Yrdc

Down-regulated or lower (316):
Tram1, C5l1, Cideb, Slc17a5, LOC366772, Map2k5, Mrps33, Tubb4b, Ccdc47, Icam1, Aldh3a2, Gstt3, Pgrmc2, Nlgn2, Pdia3, Mogs, Acp2, Tent2, Kctd6, Zfp354a, Dpys, Pgls, Vtn, Pts, Ndufb7,
Acads, Cpb2, Rnf19a, Atp5f1a, Ehhadh, Creg1, Lman1, G0s2, Hmgcs1, F10, Atp1b1, Acox1, Pxmp4, Tmem14c, Gfer, Ibsp, Acaa2, Clu, Nupr1, Thada, Depp1, Esd, Sult1a1, Ankrd13c, Rps11,
Apoc1, Alas2, Prph, Csad, Ttc13, Gck, Acsl1, Pemt, Xpc, Timm8a1, Ctsf, Vmp1, Sparc, Pgk1, Enc1, Notch2, Sdf2l1, Canx, Psmc5, Ndufa3, Chka, Cops9, Ei24, RGD1561181, Lamtor4,
Cyp2c11, Lgalsl, Snrpel1, Bckdhb, Tspan31, Slc16a1, Sorbs2, Echdc2, Adtrp, Gpat4, Adprs, Nudt7, Acat1, Rpp14, Ebp, Ppcs, Rpl12, Adh1c, Tbca, Pon2, Gars1, Larp4b, Mrpl27, Alb, Pnp,
Csrp1, Rnase4, Pgap6, Btg2, Rps20, Phlda3, Cisd1, Bkgd, Phb2, Rbis, Kynu, Dgat2, Ybx3, Pklr, Mbl1, Ca3, Naxd, Ldhal1, Pdk4, Aspg, Rnf8, Tcp1, Gckr, Crot, Hbs1l,
Gadd45a, Slc39a8, Ldha, Napa, Bzw1, Acta2, Cyp2c22, Apoo, Cdv3l1, Slc6a13, Dusp11, Jchain, Slc25a25, Cisd3, Micos10, G6pc1, Hp, Pmvk, Hal, Gbe1, Fasn, Tmem135, Cept1, Sephs2, Popdc2,
Jun, Ces1c, Fabp1, HSD3B, Mif, Cpn1, P4hb, Babam2, Sypl1, Stac3, Ndufb5, Cpt1a, Snx3, Mrps5, Plbd2, Cox5a, Secisbp2l, Ndufb10, Rcbtb2, Mrpl15, Selenop, C13h1orf115, Ndufs7, Atp5mc3, Nptxr,
Eef1b2, Tsku, Litaf, Sdhb, Decr1, Spcs3, Ctsh, Msrb1, Bmal1, Vdac2, Fcna, Rpl32, Sumo3, Klf6, Taldo1, Osgin1, Ssna1, Uqcrh, Itpa, Clpx, Slc39a4, Shmt2, Zfp36l1, Cops6, Anp32e,
Serpini2, Hspe1, Cdc42, Fabp7, Fth1, Tmem150a, Sar1b, Mrpl28, Ndufv2, Psmg1, P2ry2, Acly, Nrep, Dexi, Gda, Cdkn1a, Txn1, Ppp4r3a, Rpl23, Etfb, Urah, Dcxr, Pck1, Dapk1, Pdia5,
Ccdc167, Ppp1r3c, Mrpl30, Rdh7, Cth, Tgoln2, Ndufb11, Cib1, Rps19, Cdh17, C5h1orf210, Cbs, Scp2, Pigr, C17h6orf62-ps1, Hrg, Atp5po, Abat, Tmed7, Manf, Hao2, Tprg1l, Gys2, Smim14, Isca2,
Tmem256, Sts, Ahcy, Wfdc2, Psmd4, Park7, Sod1, Hsd17b6, Pah, Gnmt, Cavin3, Prodh2, Sert1, Acadl, Hadhb, Cox7b, Pttg1ip, Mrpl42, Crem, Os9, Creld2, Pgam1, Mrps25, Polg2, Adora3,
Tsc22d1, LOC302085, Gc, Erp29, C9, Fam162a, Nomo1, Emc10, Fcf1, Psmc1, Psme4, Timm13, Adipor2, Rnf10, Agt, Atf3, Pnrc1, Rps8, Itih3, Sars1, Rdh16, Banf1, Fads2, St3gal6, Insig2,
Faap24, Fetub, Ube2l6, Bcap31, Acaa1b, Lypla2, Sec11c, Papss2, Serpina3n, Fh, Rps6, Spp2, Atp5mf, Oplah, Havcr1, Wdr83os
